BRD-A05828965
Homo sapiens, Harmonizome dataset LINCS L1000 CMAP Chemical Perturbation Consensus Signatures

Set type: small molecule perturbation
Association: gene-small molecule associations by differential expression of gene following small molecule perturbation
Measurement: gene expression by L1000 assay

Increased expression (264):
HSDL2 ABCF3 ILRUN ETFB ASCC3 KLHL11 ARHGAP28 PDE7B CALM3 DDX6 SAC3D1 VAMP3 GLO1 NUDT3 GFRA2 MED20 POU3F4 PPP1R2C TNP1 ASAP3 GTF2A1 ONECUT2 EFNA2 HLTF PRKACA
CDK5R1 HSD17B3 HTR3B PBX3 GGPS1 WDR41 ILK BIRC5 VPS45 CYP4F12 CCNK LMNB1 SUSD4 EDA2R GPC1 USP1 ANXA6 PYY2 KIFC1 KLK15 MYBL2 SH3BGR SSBP3 NAGA HROB
SYP PFDN6 TOR1AIP1 NAGK PAK2 ANP32E OLFM1 HNRNPC HDAC2 XPO1 SNX17 ADRB1 TP53AIP1 NEUROG2 CR2 GBP2 SMG7-AS1 ZBTB32 AAMDC OR3A2 BAK1 HSPB3 TRIAP1 OTUD7B CTAG2
UGGT1 RASSF8 RBMXL2 POU3F3 CNPY3 DUSP21 WDR62 HCFC2 ETV2 NRBP1 NCBP2 INSL3 EML2 TNFRSF1B ECH1 DCPS TSSK1B ATP6V0E1 ULBP1 MAP3K5 ADRB2 DNASE1L3 SOCS3 ERCC2 DKKL1
FBXO24 TP73 GHRH HNRNPUL2 EPB41L4A PCDHGA1 MGAT1 C4BPB SOCS7 NUP88 GJA8 ACTN3 LIG1 PIP4K2B ALDH9A1 ST3GAL4 CADM4 RWDD1 DENND2B MTSS2 NPFFR1 ELL2 PRDM8 MEA1 GABRA3
HOXC8 AK1 INSL6 SERBP1 SPANXD NUP160 NPPA TMED9 TBX5 DHX29 POLB CCDC70 KRT12 HES2 IGSF3 PDHA2 RPA2 APOA4 APOC3 RAC3 ETV7 HBB KCNQ4 GTF2H4 ELK1
FGF18 SPAG6 WNT4 DCUN1D4 IRGC ACTR3 ADAMTS8 YBX2 MLLT1 KCNC4 MRPL12 MLXIPL UBE2NL LLGL1 WNT5A CSNK2B C11orf16 GPD2 AVPR1A CYP3A4 TDG DDX25 KITLG ZNF442 SZRD1
SLC25A28 SLC30A5 ZBTB6 TROAP USF2 NKX6-1 PDCD2 ITGB6 MAOB CTSD CRYBA2 SENP5 CCT3 PPAT SDHC CASP3 CPAP LMO1 RSAD1 C22orf31 ATF6B MKRN2 LEPR HNRNPH3 VAMP5
MAFK KLF15 EFEMP1 COX7A1 ARNT MAPKAP1 VAX2 ANTXR1 GATA4 PNMA3 H1-2 MYL12A LAGE3 FGFR4 TGM3 TLL2 BFSP2 KLHL7 GPR37L1 SLC25A4 PPP1CC CRYBG2 C6 IHH PNPLA6
GLRA2 NTN1 SEC14L4 CYP3A7 MTREX SLC4A3 PBX2P1 MYL7 PCDH1 CHRNA4 EIF4G2 SNRNP200 TUBA3D ANGPT2 TPSD1 TNNI3 SIRT2 LILRA4 LDHA SMCP TLX3 RND2 PREP PIP5K1A AMELY
VAMP4 NAPG SLC9A3 FBXO9 CYP2E1 CENPA KCNH4 PPP1R2 DCTN3 ALX4 IGFBP2 RANBP9 USP39 PHKG1

Decreased expression (238):
DCP1A TIAM2 SLC25A37 NDE1 OSGIN2 CADPS2 PTGDR2 FRAS1 GLA SNRPA1 ING4 SETD6 MYO5C TMEM63A PLCH1 SEC14L5 MSRA ACVR2B-AS1 ERGIC3 MAGI1 CNOT7 SLC35E3 MAK CUX1 ZNF500
AMFR GAREM1 DUSP4 MAEA LONP2 ELOB AP3D1 SASH1 RASA2 SLCO1A2 ARHGAP32 SEC61G AFF2 PTPRD VAV3 THSD7A CCL18 PDLIM4 SQOR ADORA2B RAB36 WDR73 NOP14 TMF1 OPHN1
IFFO1 PTER LHPP PI4K2A FOSL1 ERCC4 ERC1 NUDT9 EBLN2 GLB1L2 CSNK1G2 AGR2 TGFA PSME3IP1 DENND4C DET1 ANKRD11 TULP3 ZNF12 ZNF135 PPP1R9A PDPK1 RBMS1 DENND2D NPHS2
DGUOK TAS2R1 GGA1 RHOT2 MICAL2 CCND1 ABHD18 IFT38 MFSD12 IQCK MFHAS1 FBXL14 STC2 MLXIP LINC00115 ELOVL1 ZNF426 USB1 PHLDA1 SEMA6A MSANTD2 TUBGCP4 GRM6 GNL3L ZKSCAN1
OLAH G6PC2 EPN2 FKBP2 PPIF CD28 PDE4A PIGL TLE1 IL22 DCLK2 ZNF91 CSNK1E INTS11 PLCE1 FKBP11 UNC5B RAB15 PIGG BFAR AGTR2 SETD5 CNOT2 MOBP UCHL1
KIR2DL4 ATXN2 SLC35E1 TRIM32 EPM2A KCNJ2 KIAA0319L ZNF3 TACC2 TMEM186 TRIM44 RAB21 SIGLEC15 PSD3 TAAR2 MAU2 LDHB TESK2 CDH22 POP7 FOXO3 REPS1 BASP1 RELN CLMN
DGCR5 SLC25A5 PPARG LRP8 NUBPL CROCCP2 RPP38 USP4 ECHDC3 GRM3 CEP170B RFPL3 CCL13 FAM174C PHC2 MUTYH ZNF835 SEMA4A FANCI TRIM66 HAO2 TASOR2 SPRY1 PER2 ZKSCAN7
AXIN1 RBM41 CYP24A1 COPS7A RNF170 REL POLR3E RPP14 PELI2 NEIL1 WHRN ISG20 EIF6 ABCC1 SLC38A1 PHF20L1 UGGT2 EDEM1 ZNF430 MEFV KBTBD11 CYP27B1 RPS17 AP3S2 WASF3
ZBTB16 CENPBD2P RBFA TLK2 PYCR1 VEZT RHPN1-AS1 SIRPB1 ITPR1 H1-0 CDH3 DHRS2 DCSTAMP DEPDC5 PKDREJ ZNF423 KRT18 CDH4 MFSD6 ABLIM1 UQCRH GABRG2 COMMD4 TAF1D BBIP1
RHOBTB2 SLC2A1 TCF7 UNKL NUFIP1 AGO2 CLCN7 PUS7 PLIN3 APTX FSCN1 TMEM144 FRY
